AE-95-KU30_10uM
Homo sapiens, Harmonizome dataset NIBR DRUG-seq U2OS MoA Box Gene Expression Profiles

Dose=10uM, Kmup-1, Guanylate Cyclase Activators;Phosphodiesterase Inhibitors;Potassium Channel Activators targeting HTR2A, HTR2B, HTR2C (Novartis, 10453764)

Link: https://pubchem.ncbi.nlm.nih.gov/compound/10453764
Set type: drug perturbation
Association: gene-drug perturbation associations by differential expression of gene following drug perturbation
Measurement: gene expression by RNA-seq

Increased expression (5):
EEF1D BLVRB SNRPD2 TIMM8B RPLP2
